sulpiride
Homo sapiens, DSigDB

Evidence: expression signature from Connectivity Map microarrays

Down in PC3 cells (617):
AASDHPPT, ABHD3, ABI1, ACAP2, ACLY, ACOX1, ACSL1, ACTR6, ACVR1, ADAM12, ADD3, ADH5, ADNP, ADPRM, AGA, AIDA, AKAP11, ALDH3A2, ALG13, ANAPC10, ANGEL2, ANKRA2, ANXA4, AP1S1, AP1S2,
API5, APOBEC3B, APOOL, APPL2, ARF1, ARF4, ARFGEF1, ARIH1, ARL1, ARPP19, ASF1A, ASPH, ATAD2, ATAD2B, ATG5, ATP2C1, ATP6AP2, ATP6V0A2, ATP6V1A, ATP6V1C1, ATRX, AZIN1, B3GALNT1, BACH1, BAG2,
BCL2L13, BET1, BHLHE40, BLTP3B, BLVRA, BMAL2, BPNT2, BTN2A1, BZW1, C11orf58, C6orf120, C6orf62, C7orf25, CA12, CALU, CAMSAP2, CAND1, CAPN7, CAPRIN1, CASD1, CASK, CASP8AP2, CASP9, CAT, CAV2,
CCN2, CCNE2, CD164, CD302, CD44, CD46, CD58, CDC14B, CDK1, CDK17, CDK2, CDKN1B, CDKN2AIP, CDYL, CENPI, CEP135, CEP57, CEP76, CHIC2, CHMP1B, CHMP5, CHUK, CHURC1-FNTB, CLDND1, CLGN,
CLIC4, CMAS, CNOT8, COL6A1, COMMD10, COMMD8, COPA, COPS8, CPD, CREB1, CREBL2, CREBZF, CREM, CRIPT, CRK, CRYZ, CSGALNACT2, CSNK2A1, CTH, CTSV, CUL4B, CXCL8, CYB5R4, CYP1B1, DCAKD,
DCPH1, DCTD, DCTN4, DCTN6, DDX18, DDX3X, DEGS1, DHX15, DHX40, DIMT1, DLG1, DNAAF2, DNAJA2, DNAJB1, DNAJB6, DNAJB9, DNASE2, DPY19L4, DSG2, DSTYK, DYRK2, E2F8, EBP, EEF1E1, EFCAB11,
EFNB2, EHHADH, EIF1AX, EIF1B, EIF2S3, EIF5A, ELK1, EMC6, ENO1, ENPP4, ENSA, EPB41L2, EPB41L3, EPS8, ERG28, ERLIN1, ERMP1, ESRP1, ETNK1, EXOC5, F2RL1, FAM131A, FAM13A, FAM13B, FAM149B1,
FAM20B, FAM8A1, FASTKD5, FBXL5, FBXO28, FBXO5, FECH, FH, FHL1, FKBP1A, FNBP4, FNTA, FNTB, FUS, FZD5, FZD6, GALNT7, GATD3, GCC2, GCSH, GDE1, GDI2, GEM, GEMIN2, GET1,
GIN1, GLIPR1, GLRX3, GLS, GLUD1, GMCL1, GMFB, GNAI1, GNB5, GNS, GOLGA8A, GOLGA8B, GOSR2, GPHN, GRPR, GULP1, GYG1, H3-3A, H3C10, H4C1, H4C11, H4C12, H4C13, H4C14, H4C15,
H4C16, H4C2, H4C3, H4C4, H4C5, H4C6, H4C8, H4C9, HACD1, HACD3, HBS1L, HDGFL3, HMGCR, HNRNPH3, HPGD, HSDL2, HSPA13, HSPE1-MOB4, IFIT1, IFRD1, IGF2BP3, IL13RA1, IL15, IMPA1, INSIG2,
IPO7, IQCJ-SCHIP1, ISCA1, ITGA6, JMJD1C, KCTD9, KDELR3, KIDINS220, KIF2A, KLHL2, KLHL20, KPNA4, KRCC1, LACTB2, LAMP2, LAMTOR3, LANCL1, LHFPL6, LINC00339, LMBRD1, LOC100129518, LOC100505991, LOC101060321, LOC101060389, LOC440434,
LRIF1, LY75-CD302, LYPLA1, MACROH2A1, MAGEA3, MAGOH, MALT1, MANEA, MAP3K7, MAPK1, MAPK14, MAPRE1, MARCHF5, MARCHF7, MARCKS, MAT2A, MAT2B, MATR3, MBD5, MBNL1, MCL1, MCM4, ME2, MED21, MED4,
MED7, MEF2A, MET, MEX3C, MEX3D, MFF, MFN1, MGAT2, MIA3, MIR1257, MIR3620, MIR4680, MIR4745, MMADHC, MOB4, MPC2, MPDZ, MRPL39, MSH2, MSH6, MTFR1, MTMR1, MTMR2, MTO1, NAE1,
NAP1L3, NARS2, NAT1, NDUFA5, NEK2, NET1, NF1, NFIB, NFIL3, NID1, NMD3, NME7, NOAZFP, NOTCH2, NPEPPS, NR1D2, NUDT21, NUMB, NUP160, NXT2, OAT, ORC2, OSBPL11, OXR1, PAK2,
PAPOLA, PAQR3, PAXIP1, PCMT1, PCMTD2, PDCD4, PDE8A, PECR, PEG10, PER2, PERP, PEX12, PEX2, PEX3, PGK1, PGM3, PGRMC1, PHLDA1, PHTF1, PICALM, PIGC, PIGF, PIGP, PKN2, PLAGL1,
PLAU, PLPBP, PLPP1, PLS1, PON2, PPFIA1, PPIF, PPIP5K2, PPWD1, PRDX3, PRKAR1A, PRKD3, PRKDC, PRKRA, PRMT3, PRNP, PRP4K, PRPF40A, PRPS1, PRUNE1, PSAT1, PSEN1, PSIP1, PSMA2, PSMD10,
PTBP1, PTER, PTK2, PTP4A1, PTPN12, PTS, PWARSN, QKI, RAB14, RAB1A, RAB21, RAB23, RAB5A, RABGGTB, RAD23B, RALB, RANBP6, RANBP9, RASA1, RBBP4, RBFOX2, RCHY1, RCN2, RFC3, RHEB,
RHOBTB3, RIOK3, RIT1, RNASE4, RNF14, RNF6, RNFT1, RP2, RPL37A, RRAS2, RRM1, RSL24D1, RSRP1, SAXO6, SCAF8, SCAMP1, SCHIP1, SCP2, SCRN3, SDC2, SDHC, SDHD, SEC11A, SEC23A, SEC23IP,
SEC24B, SEL1L, SELENOT, SENP3, SENP3-EIF4A1, SEPTIN10, SF1, SGCB, SGCE, SGK1, SGMS1, SGPP1, SINHCAF, SKAP2, SLBP, SLC23A2, SLC25A14, SLC25A17, SLC2A10, SLC30A1, SLC35A3, SLC35A5, SLC39A6, SLC39A8, SLCO1B3,
SLTM, SMAD4, SMAD5, SMC3, SMCHD1, SMNDC1, SMPDL3A, SNHG4, SNORD107, SNORD45A, SNORD45B, SNORD45C, SNRPD1, SNRPN, SNURF, SNX10, SNX2, SNX3, SOAT1, SOCS5, SOD2, SPAG9, SPCS2, SPDL1, SPRY2,
SPTLC1, SPTLC2, SPTSSA, SQLE, SRD5A1, SRGN, SRPRA, SRR, SRSF1, SRSF10, SSX2IP, ST13, STAG1, STAM, STAT1, STAU2, STEAP1, STIP1, STRN3, STX2, SYBU, SYNJ1, SYPL1, TAB2, TAF1A,
TAF4, TAF9B, TANK, TBC1D3, TBC1D3F, TBC1D3P1-DHX40P1, TBC1D9, TCAF1, TCEAL1, TCF7L2, TEX10, TFDP1, TFG, TGDS, THAP1, THBS1, TIMM23, TIMM23B, TJP2, TM2D1, TM4SF1, TMED2, TMED5, TMED7, TMED7-TICAM2,
TMEM135, TMEM14B, TMEM168, TMEM230, TMEM35B, TMEM41B, TMEM47, TMEM70, TMX1, TNFRSF10B, TNFRSF21, TOB1, TOGARAM1, TOR1AIP1, TPD52, TPK1, TPM1, TRA2A, TRAM1, TRAPPC10, TRRAP, TSFM, TSN, TSPAN12, TSPAN3,
TSPAN6, TTPAL, TUBGCP4, TUSC3, TVP23B, UBA2, UBE2B, UBE2K, UBE2N, UBE4B, UBFD1, UBXN4, UCHL5, UFL1, UPF3A, UQCRC2, USP10, USP46, VAMP3, VAMP4, WAC, WDR1, WDR47, WRN, WTAP,
XBP1, XPO7, YES1, YIPF5, YTHDC2, YWHAE, YWHAZ, ZBTB1, ZFYVE21, ZKSCAN5, ZMYM6, ZNF107, ZNF184, ZNF207, ZNF37A, ZNF45, ZNF654

Up in PC3 cells (91):
- BRAP (BRCA1 associated protein)
- POLH (DNA polymerase eta)
- NPIPB11 (nuclear pore complex interacting protein family member B11)
- TCOF1 (treacle ribosome biogenesis factor 1)
- PCSK7 (proprotein convertase subtilisin/kexin type 7)
- PKM (pyruvate kinase M1/2)
- NFIC (nuclear factor I C)
- SOX4 (SRY-box transcription factor 4)
- KCND3 (potassium voltage-gated channel subfamily D member 3)
- ZYX (zyxin)
- ABCD1 (ATP binding cassette subfamily D member 1)
- LOC613037
- DSPP (dentin sialophosphoprotein)
- ATP8B1 (ATPase phospholipid transporting 8B1)
- RBPMS (RNA binding protein, mRNA processing factor)
- NPIPB5 (nuclear pore complex interacting protein family member B5)
- PRB4 (proline rich protein BstNI subfamily 4)
- DMP1 (dentin matrix acidic phosphoprotein 1)
- RAD54L2 (RAD54 like 2)
- NPIPB4 (nuclear pore complex interacting protein family member B4)
- CASP1 (caspase 1)
- PRKCSH (PRKCSH beta subunit of glucosidase II)
- ZNF155 (zinc finger protein 155)
- PRB1 (proline rich protein BstNI subfamily 1)
- LMF1 (lipase maturation factor 1)
- LILRB2 (leukocyte immunoglobulin like receptor B2)
- TNK2 (tyrosine kinase non receptor 2)
- KMT2A (lysine methyltransferase 2A)
- SRRM1 (serine and arginine repetitive matrix 1)
- THOC2 (THO complex subunit 2)
- GTSE1 (G2 and S-phase expressed 1)
- TCF7L2 (transcription factor 7 like 2)
- MAP3K11 (mitogen-activated protein kinase kinase kinase 11)
- HMGB1P17 (high mobility group box 1 pseudogene 17)
- TUB (TUB bipartite transcription factor)
- XYLB (xylulokinase)
- HECTD3 (HECT domain E3 ubiquitin protein ligase 3)
- PTGER3 (prostaglandin E receptor 3)
- GNL3L (G protein nucleolar 3 like)
- GABBR2 (gamma-aminobutyric acid type B receptor subunit 2)
- NPIPB3 (nuclear pore complex interacting protein family member B3)
- TNP2 (transition protein 2)
- MAP4 (microtubule associated protein 4)
- DCAF16 (DDB1 and CUL4 associated factor 16)
- SSX1 (SSX family member 1)
- ASPH (aspartate beta-hydroxylase)
- CHD8 (chromodomain helicase DNA binding protein 8)
- SLC35E1 (solute carrier family 35 member E1)
- SLC6A8 (solute carrier family 6 member 8)
- CIZ1 (CDKN1A interacting zinc finger protein 1)
- SMARCA4 (SWI/SNF related BAF chromatin remodeling complex subunit ATPase 4)
- TLN1 (talin 1)
- NR2F2 (nuclear receptor subfamily 2 group F member 2)
- SCAMP4 (secretory carrier membrane protein 4)
- TFAP2A (transcription factor AP-2 alpha)
- MAD1L1 (mitotic arrest deficient 1 like 1)
- PTPA (protein phosphatase 2 phosphatase activator)
- GRK6 (G protein-coupled receptor kinase 6)
- TMT1A (thiol methyltransferase 1A)
- ZNF160 (zinc finger protein 160)
- STAG3L1 (STAG3 cohesin complex component like 1 (pseudogene))
- EPHB6 (EPH receptor B6)
- RAD23A (RAD23 nucleotide excision repair protein A)
- ARFGAP1 (ARF GTPase activating protein 1)
- ABO (ABO, alpha 1-3-N-acetylgalactosaminyltransferase and alpha 1-3-galactosyltransferase)
- SPTLC3 (serine palmitoyltransferase long chain base subunit 3)
- PBRM1 (polybromo 1)
- SMARCC1 (SWI/SNF related BAF chromatin remodeling complex subunit C1)
- SPTAN1 (spectrin alpha, non-erythrocytic 1)
- SEPTIN9 (septin 9)
- FASN (fatty acid synthase)
- HAB1
- FGFR1 (fibroblast growth factor receptor 1)
- KHSRP (KH-type splicing regulatory protein)
- NUCB1 (nucleobindin 1)
- PRRC2C (proline rich coiled-coil 2C)
- MUC5B (mucin 5B, oligomeric mucus/gel-forming)
- CC2D1A (coiled-coil and C2 domain containing 1A)
- SATB2 (SATB homeobox 2)
- ZC3H7B (zinc finger CCCH-type containing 7B)
- AKAP13 (A-kinase anchoring protein 13)
- TSR3 (TSR3 ribosome maturation factor)
- BRD4 (bromodomain containing 4)
- SIX3 (SIX homeobox 3)
- PAX8 (paired box 8)
- TNK1 (tyrosine kinase non receptor 1)
- GOLIM4 (golgi integral membrane protein 4)
- AKAP8L (A-kinase anchoring protein 8 like)
- NAG18
- EVPL (envoplakin)
- MBD3 (methyl-CpG binding domain protein 3)
